Organism: Homo sapiens
Source: LncRNA2Target, expression changes after lncRNA knockdown or overexpression

Genes that go up (219):
ACAN, ACTL7A, ADI1P1, ADRM1, AHSA1, ALAS1, ANTXR2, APOBEC3B-AS1, APOBEC3H, ARHGAP22, ARL5AP3, ARMC2, ARRB1, ATP2C2-AS1, ATP6V1B1-AS1, BCS1L, BIRC3, BMS1P12, BNC1, BRI3P1, BRIX1, CADM2, CALU, CBLL2, CBX1,
CD14, CD93, CDC26, CDCA2, CENPQ, CHRM3-AS1, CHST11, CNOT9, CSF1, CSF2RA, DAXX, DISC1-IT1, DOCK9, DUSP1, EEF1A1P11, EFHD2, EIF3LP2, ENPP7P8, EPO, ETV1, ETV4, ETV5, ETV7, FAM124A, FBLL1,
FBXL18, FGFR1, FOXD3, FPR3, FTH1P2, GCNT1P3, GCSAML, GIMAP6, GNLY, GORASP2, GPR37, H2AC9P, H2BC19P, HSD3BP4, IAPP, IL6, IL6ST, IMP4, INGX, IRS4, ITGA2, ITGA9, ITGAL, ITIH3, JAG1,
KCNK1, KLF10, KLK14, KRT15, KRT18P6, KRT8P50, KRTAP19-11P, L1TD1, LHCGR, LIF-AS1, LIG4, LINC00384, LINC01291, LINC01320, LINC01605, LINC02015, LINC02294, LINC02535, LST1, MALL, MAPRE3, MARCHF11, MCM8, ME2, MICA,
MICB, MIR378A, MIR548H3, MIR584, MLKL, MMP14, MMP9, MRPL47, MTCO1P29, MTG2, MTND5P25, MTSS1, NBEAP3, NHP2P1, NOP2, NOTCH1, NPLOC4, NXF5, OR2AT4, OR5AW1P, OR5C1, OR5P4P, OR7E23P, PABPC3, PAEP,
PAK1IP1, PDAP1, PHF23, PIP5K1B, PLAU, PLEKHA4, PNP, PNPO, POM121L6P, POP4, PPIAP8, PPP1R14D, PPP1R1C, PRCD, PRDM7, PRIMA1, PTBP2, PTP4A1P6, PTRHD1, RAB11FIP4, RASGRF1, RBM17P4, RBM22, RGMB, RHCG,
RHOT1P3, RIGI, RIMBP2, RIPPLY2, RN7SL698P, RN7SL89P, RNA5SP318, RNA5SP88, RNA5SP92, RNU2-69P, RNU4-39P, RNU6-1169P, RNU6-1289P, RNU6-430P, RNU6-448P, RNU6-877P, RNU6-918P, RNU6ATAC30P, RNU7-171P, RNU7-3P, RNU7-49P, RPL12P49, RPL7P25, RPS10P28, RPS21,
RPS26P43, RPS2P35, RPS3, RPS4XP19, RUSC2, SCML1, SCN11A, SERPINE1, SH2D3A, SHISAL2B, SIMALR, SIRPD, SLC25A3P1, SLC25A6P5, SLC6A18, SMIM34, SMPD1, SMTN, SNORD116-23, SNRPCP13, SPATA13-AS1, SRPK1, ST6GALNAC4, SUMO3, SUPT5H,
SYCE3, TBCAP3, TOMM5, TPT1P6, TRAF1, TRIM9, TTL, TUB, TUBB6, UBASH3B, UBE2C, VSTM1, WDR75, WFDC10B, WWC2, YBX3, ZBTB11, ZBTB6, ZNF394

Genes that go down (257):
ABCB1, ACTC1, ACY3, ALDH2, ALDH6A1, ALX3, ANG, ANXA1, ANXA2, ATP5MC2P4, AZIN2, BGLT3, BNIP2, BTG1P1, C16orf96, C1DP1, C1GALT1C1L, C1QTNF3, C22orf31, C6orf15, CAMK2A, CAMP, CAMTA1-IT1, CAP2, CASP7,
CASQ2, CBLIF, CD36, CDH10, CDH11, CDH12, CDKAL1, CHODL, CHST3, CHST5, CIB4, CLU, COL1A2, COL4A4, COL4A6, COL5A1, COL5A3, CPED1, CREBL2, CROCC2, CSE1L, CSNK1G3, CTNND1, CTSB, CTSD,
CTTN, CYBA, CYP2A7, DDHD2, DDX23, DEFB108B, DEUP1, DPY19L1P2, DPYD, DRD1, DUSP2, EEF1A1P16, EFHC1, EPHA3, ERLIN2, ERO1A, FAM218A, FAM3B, FDPSP1, FER1L6, FHL2, FNBP1L, FNDC1, G3BP2, GABARAPL1,
GFRA4, GPM6A, GPR107, GPR85, GRPR, GSG1L, GTF2IRD2P1, HAPLN1, HLA-DRB1, HMG20B, HOXA11-AS, HOXD1, HPSE2, HSDL2, HTRA1, IGFBP5, IMPDH1P11, INTS2, ITFG1, ITGA3, JPH3, KDM4B, KIF1C, KLC4, KLHL6-AS1,
KRT18P12, KRT18P35, KRT19P2, KRT19P4, LAD1, LEPR, LIMK1, LINC01056, LINC01249, LINC01399, LINC01563, LINC01657, LINC01719, LINC01832, LINC02167, LINGO3, LOC653513, LONRF1, LONRF3, LRRC15, LRRC28, LRTM2, MACO1, MAGED4, MARCKSL1P2,
MBOAT4, MCCD1P2, MIR103A1, MIR1262, MIR137HG, MIR194-1, MIR548O, MIR548T, MIR553, MIR610, MRAP2, MRLN, MRPS33, MS4A13, MSRB3, MT1P1, MTAP, MYH1, NCAM2, NDUFB4P8, NDUFB9P2, NEMP1, NETO1, NMD3P1, NOL4L-DT,
NPNT, NPPB, NPTX2, NWD1, OR2AG2, OR2J1, OR2V2, OR2X1P, OR4N1P, OR9A1P, OSBPL1A, PABPC1P11, PAMR1, PC, PCDHB5, PCDHGA5, PCMTD2, PCNX3, PHF7, PKD1, PLEC, POSTN, PRTN3, PTP4A3, PTPRC,
PTPRK, RAB11FIP5, RABEP1, RABL6, RBPJL, REPS2, RN7SKP185, RN7SKP57, RN7SL824P, RNA5SP465, RNU2-42P, RNU4-21P, RNU5A-4P, RNU6-101P, RNU6-1297P, RNU6-522P, RNU6-549P, RNU6-610P, RNU6-726P, RNU6-82P, RNU6-854P, RNU6-862P, RNU6-886P, RNU6-915P, RPL12P13,
RPL12P34, RPL13A, RPL17-C18orf32, RPL34P22, RPL3P4, RPL4, RPL9P28, RPS27AP9, RPSAP14, RPSAP60, RRS1-DT, RSU1, RTP4, S1PR4, SCAND3P1, SCN2B, SCN4B, SDF2L1, SELENBP1, SEMA3B-AS1, SH3YL1, SHLD2, SIGLEC10, SLC24A4, SLC38A2,
SLC7A9, SMAD2, SNORD116-3, SPINK13, SPTLC2, SRL, SSPN, ST6GALNAC6, ST8SIA5, STX2, TBC1D4, TCTN1, TDO2, TGFBI, THNSL2, TMTC3, TNPO1-DT, TPTEP1, TRBV23OR9-2, TRHDE, TRIML2, TWSG1, UBASH3A, WWOX-AS1, XIAP-AS1,
XPOTP1, ZNF252P, ZNF257, ZNF268, ZNF45, ZNF816, ZW10

Experiment: lncRNA-LBCS experiment 193
